Gene list: Rare Autosomal-Dominant Laryngeal Malformation GSE143191 1
Species: Mus musculus
Database: Enrichr library RNAseq Automatic GEO Signatures Mouse
Study: GSE143191
Set type: genes differentially expressed between conditions of a GEO RNA-seq study

Up-regulated or higher (250):
Abcg4 Ablim3 Aco2 Acsl6 Adam22 Adap1 Adrb1 Akap6 Aldh1a3 Amph Ank1 Ap2m1 Apba1 Arhgef4 Arl5a Arpc1b Asic1 Astn2 Atp1a3 Atp5mc1 Atp6v0a1 Atp6v1b2 B4galnt1 Barx1 Bdh1
Bhlhe22 Bmerb1 C77370 Cacna1a Cacng2 Cacng5 Cadm3 Calb2 Calm2 Ccdc184 Cd200 Cdk5r2 Cdkn2a Cdkn2c Cdr1 Cend1 Chgb Chn1 Chrna4 Clec2l Cltb Cnpy1 Cnrip1 Cntnap5c Cox5a
Cplx1 Cpne9 Ddx25 Diras1 Disp2 Dlgap1 Dmrta2 Dnajc6 Dnm3 Dock3 Dscam Dusp8 Eef1a2 En2 Eno2 Esrrg Fabp3 Fam171b Fgf12 Frmpd4 Fth1 Galnt17 Gdap1 Gfod1 Ggt7
Gm10053 Cycs Gm9726 Gnal Gnao1 Got1 Gpat3 Gpr158 Gpr61 Gpr88 Grem2 Gria4 Grin1 Hcn1 Hcn2 Hcn4 Hoxb3 Hoxd8 Hoxd9 Iqsec3 Jakmip1 Kcnc1 Kcnk9 Klhdc8a Lgi2 Lingo1
Lonrf2 Lrfn5 Lrp11 Lrrc4b Lrrc55 Lrrn2 Lypd1 Lzts3 Maf Magee1 Magi2 Maneal Map1a Map6 Map7d2 Mapk10 Mapk8ip1 Mapk8ip2 Ebf3 Mchr1 Mmp15 Msx2 Myh7b Myo16 Nalf1
Nap1l2 Nap1l5 Napb Ncam1 Ndrg4 Necap1 Nefl Nefm Nmnat2 Nova1 Nr0b2 Nrn1 Nrsn2 Nrxn2 Ntrk2 Ntrk3 Osbp2 Pcdhac2 Pcsk1n Pde4d Pgap4 Pkia Plekhb2 Pnma8c Ppargc1a
Ppm1e Ppp1r16b Ppp2r2c Prkar1b Prkcb Prmt8 Rab3a Raet1e Rap1gap2 Rbfox1 Rcan2 Reep1 Reep2 Reep5 Rell2 Resp18 Rgs7 Rnf157 Rpp25 Rps6kl1 Rtl8a Rtl8b Rtl8c Rtn2 Rusc1
Rusc2 Satb2 Scamp5 Scn1a Scrt1 Scrt2 Sema3e Serpini1 Sez6l2 Sfmbt2 Sgip1 Spp1 Shank1 Shisa6 Siah3 Skap2 Slc16a1 Slc17a6 Slc25a12 Slc2a3 Slc45a1 Smad1 Smpd3 Snap25 Snap47
Sncb Snrpn Sox3 Spag6 Spock3 Sptan1 Srrm3 St8sia5 Stac2 Stmn2 Stmn3 Stmn4 Stum Stx1b Stxbp1 Sult4a1 Sv2a Syn1 Syngr3 Syp Syt11 Syt17 Tbx15 Tceal6 Tcf24
Th Them6 Tmem151a Tmem163 Tmem178b Tmem59l Tmx2 Tpbgl Tppp Trank1 Trim9 Tspyl4 Ttc9 Tubb2a Vsnl1 Wsb2 Xpr1 Ywhag Ywhah Zdbf2 Zfp385a Zfp804a Zic1 Zic4

Down-regulated or lower (250):
Egfl6, Irx3os, Lrba, Epha1, Fbn2, Socs2, Grb7, Calml4, Tmem255b, Mtr, Epha7, Abca4, Hmcn1, Cndp1, Ptbp3, Grp, Il33, Xirp2, Mif4gd, Creb5, Frem2, Arhgef5, Iqcg, Akap9, Ntf3,
Zfp950, Vill, Gm44503, Myof, Galm, Rasef, Rab27a, Plch2, Tafa3, Adcy8, D7Ertd443e, Gm15517, Tbx18, Lrch4, Ltbp1, Clcnkb, Pde11a, Fzd7, Tent5a, Rhox4a2, Cdh23, Lrrc43, Ptpru, Tecta, Prkcq,
Pkp4, Grpr, Emcn, Unc13b, Clic6, Gm5537, Slc6a12, Myo5c, Suclg2, Hrnr, Clxn, Atp8b1, Dsc3, Wdr19, Prr15, Nrxn3, Camk1d, Zfp945, Cdh3, Fam20a, Nup210, Znrf3, Ttc24, Rnf43, Moxd1,
Map3k6, H2bc24, Btbd17, Zfp264, Dlec1, Epha3, Caprin2, Rnf224, Myo1b, Rexo5, Gcfc2, Ptprz1, Gabre, Igsf9, Ppihl, Tjp3, Mmp16, Akna, Rassf10, Rasd2, Slc1a3, Gm12879, Pou3f3, Cdcp1, Wdr95,
Hs3st6, Trpa1, Robo2, Fam117a, Tmc2, Agtr2, Celsr1, Thbs3, Susd1, Thbs1, AI661453, Gfi1, Tiam2, Anxa4, Oacyl, Tpm2, Syne4, Cdk12, Grb10, Hipk2, Eya4, Gstm6, Cwh43, Aox4, Tox,
Wwc1, Prss8, Zfp1009, Abca13, Ddc, Wrn, Clec1a, Dach1, Slc4a2, Sfxn2, 2310030G06Rik, Sack1h, Boc, Trabd2b, Cachd1, Wnt4, Cnksr1, Plet1, Espnl, Slc26a9, Fmn1, Lingo4, Col18a1, Krt8, Six4,
Tnc, Gm8113, Rab36, Cyp1b1, Pcmtd2, Paqr5, Cdkn2aip, Crabp2, Adgrd1, Mnmip1, Pld1, Ccdc9b, Ndnf, Tgm3, Nfia, Gm3828, Sfrp1, Rbbp8, Pgap6, Rspo2, Rerg, Kif9, Sall3, Tnfrsf8, Adamts6,
Aknad1, Sorbs2, Mme, E130114P18Rik, Inava, Irx5, Jag1, Lama5, Chmp4c, Gm15452, Ccn3, Robo1, Gcnt2, Rorc, Itga8, Pign, Ap1m2, Epb41, Kat6b, Asph, L3mbtl3, Soat1, Abcg8, Ebf1, Zfx,
Shank2, Scube3, Slc5a4b, Myo15a, Plekhh1, N4bp2, Cp, Ssx2ip, Pde5a, Cgn, Elmo3, Gli3, Vegfd, Igf1r, Nipbl, Myo3a, Nr2f1, Slc39a8, Net1, Fgd2, Syne2, Otog, Cep164, Pdzrn4, Myrf,
Acss3, Sipa1l3, Wapl, Traf5, Vrk3, Dse, Tmtc4, Prrx1, Sox9, Nxpe4, Plcd1, Atp1a2, Hpn, Gm3962, Zpld1, Akap13, Lmntd2, Sobp, Rfx3, Vmac, Pbrm1, Myo6, Rbpj, Spint1, Tgfb2
